GSE180951 6 V 5 BLEOMYCIN MOUSE
Mus musculus, Enrichr library RummaGEO DrugPerturbations 2025

Study: GSE180951
Set type: genes differentially expressed after treatment with a drug or compound
Resource: https://rummageo.com/

Up-regulated or higher (27):
- Agtr1a (angiotensin II receptor, type 1a)
- Arid3a (AT-rich interaction domain 3A)
- Bok (BCL2-related ovarian killer)
- Bub3 (BUB3 mitotic checkpoint protein)
- Cacna1h (calcium channel, voltage-dependent, T type, alpha 1H subunit)
- Calcoco2 (calcium binding and coiled-coil domain 2)
- Camkk1 (calcium/calmodulin-dependent protein kinase kinase 1, alpha)
- Csf2rb (colony stimulating factor 2 receptor, beta, low-affinity (granulocyte-macrophage))
- Cyp46a1 (cytochrome P450, family 46, subfamily a, polypeptide 1)
- Fermt3 (fermitin family member 3)
- Gramd4 (GRAM domain containing 4)
- Kri1 (KRI1 homolog)
- Macrod2 (mono-ADP ribosylhydrolase 2)
- Mypn (myopalladin)
- Nhlh2 (nescient helix loop helix 2)
- Pfkfb3 (6-phosphofructo-2-kinase/fructose-2,6-biphosphatase 3)
- Pgrmc2 (progesterone receptor membrane component 2)
- Pim2 (Pim2, proto-oncogene, serine/threonine kinase)
- Prmt7 (protein arginine N-methyltransferase 7)
- Psmd2 (proteasome (prosome, macropain) 26S subunit, non-ATPase, 2)
- Ptpn1 (protein tyrosine phosphatase, non-receptor type 1)
- Rhobtb1 (Rho-related BTB domain containing 1)
- Rnmt (RNA (guanine-7-) methyltransferase)
- Smyd5 (SET and MYND domain containing 5)
- Socs3 (suppressor of cytokine signaling 3)
- Spata32 (spermatogenesis associated 32)
- Tbc1d9 (TBC1 domain family, member 9)

Down-regulated or lower (47):
Card11, Nsmce1, Fgd3, Tmem154, Iqcn, Ube2h, Dbn1, Dnajb6, Irf9, Prepl, Pdzd2, Snx33, Ppp1r11, Hspa14, Shisa5, Ryr2, Arid5b, Tafa2, Arih2, Spag4, Rpp25, Heatr6, Rsbn1l, Spdef, Setbp1,
Dpt, Ext1, Zfp830, Rapgef4, Ets1, Sptbn5, Tm6sf1, Pbxip1, Hdac9, Pde7a, IFI27L2, Plcl2, Plcb2, Inpp4b, Dyrk1b, Lrrc8d, St6gal1, Cfap77, Aff4, Kmo, Tec, Rps6ka5
